CYB561A3
Homo sapiens, CM4AI KOLF21J CRISPRi Gene Perturbation Atlas, Harmonizome

Up-regulated genes (249):
ABCD2, ACTG2, ADAM7, ADH1A, AKR1C2, ALKAL1, ALLC, ALX4, ANKHD1, APOBEC3H, ARHGAP36, ARHGAP8, ASB17, ATP10B, ATP11A, B3GALNT2, B3GNT3, B3GNT8, BTK, C2CD4D, C7orf57, CABP7, CALR3, CAPN14, CASP5,
CCDC163, CCL5, CCR9, CDHR5, CEACAM20, CHD2, CHRDL2, CHRM1, CHST15, CIBAR2, CLCNKB, CLDN2, CLEC17A, CLIC2, CLPS, CLRN1, COL19A1, COLGALT1, COX7A1, CRYBA1, CSF3R, CST11, CTXN2, DDHD2, DDX53,
DEFB131B, DEFB134, DENND5B, DEPDC1, DES, DHRS2, DLGAP4, DLX3, DNAI7, DPY19L3, DUSP19, DUSP8, EBF2, EBF4, EFHC2, EGFR, EIF2S3B, ELOA2, EME1, ERVV-1, EXOG, FAIM2, FAM131C, FAM186B, FAXC,
FCMR, FGF8, FMO1, FMOD, FRK, GABRG3, GBX1, GC, GCN1, GDF7, GFI1B, GFRA3, GGACT, GH2, GIMAP8, GJA9, GLUD2, GNAT3, GNG5B, GOLGA8Q, GOLGA8R, GPR50, GRN, H3C13, H3C14,
HAMP, HELQ, HORMAD1, HRH1, HS6ST3, ICAM4, IER5L, INSYN2B, ISM2, KCND3, KCNE4, KCNH3, KCNJ13, KCNJ9, KLF13, KLK2, KLRK1, KRT86, KRTAP5-11, LAMP3, LIPF, LOC122526780, LPL, LPO, LURAP1L,
LVRN, LY6K, MAB21L1, MAB21L2, MAEL, MAGIX, MAPK11, MAS1, MICU2, MOCOS, MOS, MOV10L1, MPL, MROH9, MS4A4E, MYH6, MYZAP, NCAM1, NDNF, NHEJ1, NIPAL4, NMBR, NMUR1, NOTO, NPIPB15,
NR1I3, NR4A2, NTRK1, NUPR1, OAZ3, OLFM1, OPTC, OR13A1, OR52H1, OR56B2, ORM2, OSR2, OXCT2, OXGR1, P2RY13, PABPC1L2B, PCDHB7, PCDHB9, PCDHGB2, PFN4, PIAS4, PLIN1, PNLIPRP1, POM121L2, PRAP1,
PRKAR1A, PRR35, PTH, PTPRQ, RDH16, RGL2, RHCE, RHEX, RMND5B, RPE65, RPS11, RPS27L, RRAD, RUFY4, SDHAF4, SEMG1, SERPINB5, SETD2, SHH, SIK3, SLC22A10, SLC23A3, SLC25A17, SLC25A36, SLC26A7,
SLC26A9, SLC2A5, SLC36A2, SLC38A8, SLC4A1, SLCO2B1, SOFU1, SOX1, SPACDR, SPAM1, SPDYE2B, SPINK13, SPRR2G, ST6GALNAC1, STAR, STRIT1, TAS1R1, TAS2R41, TBPL2, TBXT, TCAP, TCERG1L, TEX19, THSD8, THUMPD2,
TM4SF1, TMEM233, TMPRSS11A, TMPRSS12, TNFRSF1B, TNFSF10, TOGARAM1, TREH, TRIM55, TRIM73, TRPC5OS, TRPM2, TSEN34, TYW2, UNC5CL, VEGFD, VPS37A, VSIR, WHR1, XCL1, ZFP64, ZNF710, ZNF831, ZNF835
